Screen: Increased/decreased drug resistance in DS, selinexor 200.0 nM
Species: Homo sapiens
Database: BioGRID ORCS
Description: Hit genes with a positive lfc show increased resistance to selinexor|Hit genes with a negative lfc show increased sensitivity to selinexor
Cells: DS (Diffuse Large B-cell Lymphoma Cell)
Setup: Drug Exposure, 28 Days, selinexor 200.0 nM
Phenotype: response to chemicals
Library: Brunello (human) (CRISPRn, knockout, Cas9)
Format: Pool, positive and negative selection
Genes scored: 19115
Analysis: CRISPRBetaBinomial
Hit criterion: Score.2 (p-Value) < 0.01
Study: Kwanten B (2023), PMID 36731340

Hits (2500):
TSC2, MYB, NF1, KCTD5, GSK3A, UBE2D3, HNRNPD, COP1, PSENEN, RAB5C, PTEN, SRRD, TSC1, TRAF2, TNIP2, PPP2R1A, DDIT4, CSNK2A1, GSKIP, ZFP36L1, EPN1, CBFB, BACH2, OTUD5, IRF2BP1,
CNOT4, TRAF3, ETV3, RCE1, XPR1, UBAP2L, BRD9, UBP1, TFCP2, BAG6, CNOT2, RCOR3, DET1, PPME1, ZNF148, FUBP1, ZNF540, SCN1B, AP2S1, NXT1, KEAP1, ALDOB, GAPDHS, PPP1R10, TNPO1,
CCER2, ID3, UBE2QL1, NRBP2, XPO4, ARRDC3, IRF4, DNM3, PTPRC, TRAF1, POU2F2, STC1, ZEB1, PTPA, GLIS2, G6PD, ARRDC4, MKNK2, DUSP4, RMP64, NUDT19, SMARCD1, PSMD8, GON4L, SPINT2,
SOX12, PLPPR2, PROSER3, ZNF850, RIBC1, STMN4, TGFB1, ARAP1, ZNF875, SMCO2, C4BPA, U2AF1L4, MARK4, DNAJC12, CHD1, ACCS, CAPZA1, CRIP2, CDSN, MED9, ILDR2, LZTR1, SNRK, XAGE5, SYTL3,
RNF24, MEF2B, DOLPP1, CLSPN, EPDR1, PI4KB, CLIP3, NANOS2, KCTD15, CRK, JMJD1C, RAB25, ATF7IP, WASF2, STAG2, MED25, NGEF, NTSR2, PSMC2, UBR5, DAG1, LGALS3, LYPD4, ASNS, PCDHGA10,
ZNF236, TIA1, BTG1, CNIH3, DCP1B, SAMD11, RABEP1, SLC47A1, SLC35A3, FBXO38, SCARA3, ZFX, ETHE1, N4BP1, POU5F1, ANGEL2, HOXA2, FGFBP1, DUSP7, ZNF841, PSMD5, CLEC18B, OR2W5, DRC1, HSD17B4,
OR7D2, ARIH1, GOLM2, MMP28, TAF9, PSD2, EYA2, CLASP1, TMEM217, TRAF6, AIDA, KIF19, RAB43, MYBPH, EPB41L4A, KCNJ5-AS1, TGIF1, PPP6R1, C9orf40, USF1, OR2M5, OR5H6, ICA1L, MAP3K2, BIRC2,
AP2B1, ACP7, PCDH11Y, MOCS1, RNF152, ZNF384, TMEM255B, CBR1, DAPP1, LYPLA2, NTF4, MAGEL2, TLE3, ANGPTL1, DHCR24, FASTKD1, ZBTB41, PYGO2, TSPYL5, PCBP2, FOXO1, NPL, ABHD17C, SPCS2, YIF1B,
CHD9, CAT, DNAAF4, STX8, FEM1A, HYPK, CT47A9, SPATA45, ANKH, USP21, CASKIN2, TAS2R8, CPM, PKDCC, TTC39A, AKR1C1, NAPSA, CLEC10A, RAB3GAP2, LONRF1, WDR88, ACTMAP, NSG2, ZNF783, WAPL,
MDH2, TG, C6orf141, APOBEC3D, QPCTL, ALKBH7, RNPEP, ACAA1, ASB18, CFAP119, GIMAP1, BEND2, TM4SF19, TNFSF18, CMYA5, JAK1, C6orf120, SLC35A5, ZHX1-C8orf76, NDUFV3, OR3A1, CUL4B, SPANXA1, DMAC2, HSF2BP,
TIMD4, MYADML2, OR6F1, AHI1, ABCB6, HOXC4, MYBPHL, TMC6, RALGDS, JAKMIP2, FZD3, C1QB, PCDHB11, CCDC39, TMEM208, PKIA, CD34, SLC4A4, ZNF772, ALLC, R3HCC1, MIR9-1HG, APPL1, OBP2B, EEA1,
RPL3L, MIER2, IFNL2, NAF1, IL10, DCPH1, RASAL2, ACSS2, ZCCHC2, RUFY3, OR7C2, SLC11A2, AP5Z1, FHL3, FGL1, LRRC14, ATG101, RIMS2, HTR3B, MAP7D1, NFAM1, PRSS54, ANO4, EIF4EBP3, CXorf38,
ZNF483, CDHR2, ERMN, S100A16, ROMO1, DSP, BLTP1, AGAP11, VLDLR, GOLGA6B, DYSF, EVL, CAND1, LOC400863, RIIAD1, GPR33, WNT9B, GATD1, ATXN3, GOLT1A, GEMIN7, ZNF701, CGRRF1, NUP88, OR10J3,
CDC42EP4, ZNF438, SNAPIN, SKP1, MRPL41, RNF223, WDR70, RNF112, TPTEP2-CSNK1E, ZNF419, PRRT4, FSCN1, GPR153, TEX47, ZRANB2, TMEM64, MGST3, NPHS1, RITA1, CADM2, GTF2IRD2B, PLEKHA2, EPHA2, LARP1B, FGF20,
LOC100652758, CSTA, BCO2, SHCBP1L, TBX19, RNF5, SLA, CHP1, ADAM2, DACH2, QSOX2, KCNK18, TNFSF4, ROGDI, SAFB, ANKRD10, TXNRD3, MIX23, KAZN, FAM149A, CCDC12, LONRF2, ZNF385C, SLC20A2, PRR27,
USP20, GPRC5B, SCARA5, GANC, TBC1D24, C9orf57, SIK1, IFI6, BHMT, RAB38, THEMIS, NUAK1, IQSEC2, CENPQ, ZC3H13, EXOSC2, GLT6D1, OR6C70, ARL2BP, ACSM2A, CD38, ZNF280C, CCDC136, SYP, BTRC,
NFIB, NOCT, MOS, CREBL2, SLFN11, VWA3B, FAM209B, NPSR1, HARBI1, ISYNA1, TTYH1, MYO18A, TARM1, USP17L7, HPX, HOXA10, OOEP, EEF1A2, SLC2A5, MFAP3L, HAO2, ASB11, VHLL, ZNF492, RYR2,
LAMC1, ANKRD44, VKORC1, PAOX, CATSPERD, SPIN2A, MRPL39, PTPN7, KRT86, CARNS1, KRTAP19-4, TECR, STAT5A, BAIAP3, METTL18, LMAN1L, SLC35E1, MRPL34, TTC7B, BTG3, HELZ2, RPLP1, ASCL2, C6orf15, MARCKSL1,
ZACN, JRK, HOXD12, ACP1, SQSTM1, TANC2, GRIPAP1, CTDSPL2, CBLL1, TOR1AIP2, WEE2, TACC1, SURF4, FAM78A, CLEC4M, LRFN2, FLJ45513, MRPS30, ZNF717, ZFHX3, INPP5D, CCL2, CD3D, SHROOM2, ZNF880,
NUFIP1, P2RX7, LRRC8C, FBXO32, NLRC5, ZC4H2, GABRR1, TRIM21, GSDMD, H2BC1, LIFR, PLPP7, S100G, OR5P2, KCND1, TGDS, PRKN, FHL5, CAGE1, HCN3, WDR64, LIPF, ZNF628, NAA30, CD86,
TMEM121B, NR4A1, PLA2G2A, MOGAT3, ZNF804A, FCRL4, CABLES2, NCOA2, SLC5A2, PPP3CA, DYM, SLCO1B7, NBPF8, ARL6IP1, USP50, TMEM207, OR13C8, PLXDC2, LAD1, MMP15, DOP1B, DNAH5, ITGAV, IGSF8, SPATA2,
GLIPR1, WDR89, SLC9C1, UBE2L6, PHKG1, CLIC6, NTPCR, ASTN2, RNASE3, RBL2, RASL10B, CC2D2A, NUP58, GGACT, RHOV, SNX2, WSB1, HEATR9, IP6K2, RNFT1, CTSD, TLL1, SEMA6B, TAS2R50, MAP4K5,
EXD3, HNRNPH3, STX11, HACL2, NTN3, MYO1D, CHRNB1, CTH, PTPDC1, GARRE1, PTBP2, TMPRSS2, IGF2BP3, PRLR, DHRS4, PERP, MBOAT4, DHRS2, SASH1, DEFA6, PRR3, STPG2, ESRRA, PPM1G, TADA1,
NMI, PPARGC1B, PGLYRP3, DRD3, TSEN34, ATP6V0E1, HTN1, SYNGR4, ZNF451, CFP, TYW2, GNPTAB, ATP23, MTCH2, KPNA4, STOML1, CRISP1, FYRD1, MAP3K15, PARP8, PRICKLE2, DRC5, ZNF253, LCN2, TP73,
ZNF730, UGT2B15, ALPP, ADH6, SLC27A4, TRIM23, TIMP4, AVL9, MRC1, KLHL17, TECPR2, RTN4RL2, POLB, HCRTR2, SNX17, PRKCZ, C15orf61, VGLL1, ZNF804B, AGO1, LRTM3, MUS81, SLC35G1, LY96, EXOC4,
SLC25A44, OR4N4, UGT2B7, METTL21A, OTUD3, GIMAP2, SIPA1L2, SERPINB2, PCDHGA7, RBM20, CSTB, KRTAP13-1, CATSPERT, CCSAP, CES3, C12orf76, ELL2, BRD8, SKOR2, ESR1, HES6, CACNA2D3, ADCY3, FUT1, RSAD1,
REEP5, ZNF593, ZNF441, ZNF548, GBGT1, OR5B21, TNFRSF14, CCPG1, TTC13, CNTN5, THAP1, A2M, PRKCH, ADAMTS1, CFAP210, IL2RG, HEPACAM2, KCNB1, SERINC4, SLC30A6, PPP2R2D, PARD3, ACOX2, PTGFR, WDR31,
PRIMPOL, WFDC8, C5orf67, ZNF479, RTKN, FEZF1, ZNF135, ZNF812P, SLC22A14, NOP53, KLHL25, PLA2G4F, MAGI1, GPR6, SAT1, ABHD6, PKD2L2, PGAP4, TRPM8, CBARP, NEK11, CCDC149, RALGAPA1, SEMA3D, FMOD,
LONP1, HSPA2, CCDC54, TM9SF3, DMTF1, PNLIPRP3, OR1S1, SLC7A4, TNRC6C, CASK, KRT24, SPATA25, TMCO2, PON3, OSBPL5, MAGEE1, CILP, ARK2C, ATG4A, ZNF507, MYH9, FCRL5, MYL6B, SEPTIN14, SATB1,
KLHDC1, TRPC7, FBXL6, PATE2, CCK, EMC8, CLDN17, FAM184A, SERPINB12, RAP1A, LYRM7, INSYN2B, ZNF124, TSPAN3, ZNF528, SHROOM3, ARHGEF28, BOD1L1, RTL6, PITHD1, OR2W1, HPGD, MTERF1, CDK11A, HSD17B14,
ZIC1, NIT1, FOXO3, KCNG1, PLCG2, NACA2, OR2D2, ZSCAN10, ACSM3, EFNB1, ALG1L1P, MIGA2, QRFPR, ATP5IF1, CALM1, EPB41L3, SRGN, THAP2, KCNV1, USP45, CST5, ZNF646, ACYP2, SSX4, INKA1,
TMEM169, PRICKLE3, DERL1, RAB5IF, C1orf105, DCBLD1, DNAJA4, RANBP17, FERMT2, SNX14, FAM13B, MPV17L, GP6, SEMA5A, ADPRS, THAP9, ATP2B1, CCDC166, RGN, DHX16, TTC33, XKRY, PAPSS2, LIF, PRDX6,
FAM24B, LOC100129697, ZNF16, PSPH, TMEM123, H6PD, ZKSCAN1, TRDMT1, RARRES1, SPATA7, NPC1L1, NAXE, 9142, CDH18, FAM227A, KRTAP23-1, OCM2, LRRC24, GFOD1, RNF150, RHBDD3, DYNC2I2, SHB, SLC8A2, BHLHE23,
SOSTDC1, NOMO3, CACNA1E, RASIP1, LMO2, MAPKAPK5, MMRN1, OR5F1, TMEM38B, DEPP1, TMEM31, SNX6, SMOC1, Non-Targeting, PLP2, H3C7, PSMC3IP, MTRNR2L10, GPR156, C12orf71, GIMAP6, RHCG, WNT3A, CCDC38, AFG1L,
ZNF684, ZNF280A, COG2, LRTM1, GCC2, BATF, WFDC6, CXCL13, KCTD17, DEFB136, NOX1, PCDHA11, FRG2B, NEUROD1, PPP1R11, SHISA5, GARIN3, WFDC10A, SPATA31A5, C9orf163, DPRX, PRR14L, OSBPL1A, MSH2, CDNF,
GHITM, TCTA, SLC25A30, PALM2AKAP2, CCL4, TULP4, SLC41A1, OSCP1, RSPO2, KRTAP4-2, CLVS1, OR51G1, SCN4B, HTN3, ERVV-1, NAT10, OR7E85BP, GPR158, ZNF613, ILRUN, SCG3, RAC3, STK3, MINAR2, OXTR,
GPKOW, MKRN3, CACNA2D1, ZNF17, LMBRD2, KCND2, OCIAD2, RB1, THEMIS2, CYRIA, CPA4, ZNF474, PDCD7, OR2F1, ZNF285, TRIM65, RAB39B, RGMA, CGN, GAS2L2, DLL4, H1-0, PMS2, CNOT8, ARMH1,
PCSK6, CEBPG, TP53INP1, CSNK1G3, TMEM121, CHMP1B, TSPYL6, PEX3, MAP1LC3C, SPANXD, CPLX3, STON1, WNT16, GTF2A1L, CNTN4, EXOSC8, P3H4, SAGE1, TMEM65, SNAP91, GPR39, AQP11, ANXA2, EXOC2, PLEKHG5,
EIF1AY, IRAG2, STK36, PWWP2A, TFF2, TGFBI, GAS2, LYRM9, TAAR1, GZMK, CDH13, ABCC12, CLLU1, FAM47B, CHD1L, ATP8B1, MFAP3, NPIPA2, AGPAT4, BAIAP2L1, GRIA3, GLOD5, PRSS3, DDR2, DEFA4,
ZNF844, SPATA4, OR2H1, OR52R1, LRRC63, IRGQ, PRELID1, KLK12, IRAK1, TEX13A, ABCA12, BTN3A1, ZIC3, CTAGE8, GEN1, RCSD1, CYP51A1, CHRNA6, FSD1L, SOS1, EFHC2, SULT1A1, SLC16A14, EMC6, LOC101929372,
UNC5A, SFXN4, OR10H4, CLIP1, ZNF286A, FAM131B, SLC28A1, ADGRL2, EFCAB7, AZI2, GCHFR, DPYSL5, FGF10, KCNN2, LCE2C, RIC3, HUNK, SLC35F4, UNC45A, MKRN2, PCDHB5, PTPRA, SH3BP1, MAP3K4, CCDC127,
TFDP3, NIPA1, LRTM2, PIGL, SLC7A8, GRPR, TBC1D16, IZUMO4, KCNK1, THAP4, MMAB, ZNF718, SIK3, DCT, TNFRSF17, MYL2, LHCGR, S1PR3, KIFAP3, DMC1, PGGHG, ZNF155, VCY1B, CHLSN, AP1B1,
BFSP2, CMTM1, AMBRA1, RBMS3, ZNF219, OR4D10, ITGA7, AMER3, MMP11, FBRSL1, PCGF6, FPR3, IL33R, AQP12B, TMF1, ZNF551, BCAS1, CYFIP2, OR52B2, BRD3, NETO1, ZNF414, FCHO2, PSMD10, PLA2G12A,
NUDT16L1, ARHGAP28, MCPH1, RGS4, SFTA2, GHR, CELSR1, SMIM23, RBMXL2, PCTP, MAP3K14, SPANXN3, OR5W2, MSMP, FGF23, CD40LG, P2RY8, CCL28, BMAL2, TYSND1, TAS2R20, RFX3, RESP18, PGAM5, SMIM8,
ACTR3B, DERL3, FNDC3B, AHNAK, AKR1C2, PRSS38, SLC44A4, SLC12A4, FAAP100, CNGB3, ERV3-1, AP1G2, NME7, OR13C9, ZNF287, GDPD2, SAMSN1, KLHL32, POSTN, SAMTOR, LRRIQ4, ZC3H6, LGALS9C, CCDC97, WDFY4,
RUNX2, SURF2, CCDC170, TMPRSS11D, ZAR1L, OR5M11, RAB40AL, R3HCC1L, GULP1, TIRAP, CC2D1A, PBX3, NRBF2, TF, CDX2, DCDC2C, HAUS6, TEKT3, GAGE2D, SCD5, PRH1, SRPRB, C22orf42, BTNL9, BCAS3,
TAS2R30, GABRE, GUCA2B, MEI1, NAP1L3, S100A12, HAS3, IRF6, ATAT1, CXorf65, ANGPTL6, ATP10D, ARID3A, MROH6, PRKCA, POFUT3, SUZ12, AATF, REG3G, YEATS2, HNMT, INPP5K, NELL2, GLIS3, USP53,
COL4A1, AGPS, OR4F15, CRABP1, GAGE12C, FAHD2A, CRLF3, ZNRF3, SLC25A24, NRIP1, DMXL1, PDLIM5, ANKRD46, CLEC19A, RFPL4AL1, ATP2B4, CNMD, TTC39B, NOMO2, C17orf75, AK5, PDZK1IP1, DNTTIP1, ERO1B, OTUB2,
SLC17A2, ZNF85, CCDC28A, TAS2R4, NTNG2, TRMO, LCE2B, FCSK, KLHL2, SERPINH1, DCBLD2, POU5F2, WNT4, TMIGD2, FABP1, FAR2, OTUD1, TRIM32, ALOX15B, CA5B, VRTN, CZIB, TNFAIP3, SIGLEC5, GFOD2,
EFR3B, ST8SIA6, PCMTD1, PTPRJ, DCAF11, USP15, ZNF585B, ERICH6B, OR2M3, KMT2B, RPRD1A, LARGE1, NTM, GRIN2D, ANKRA2, TET3, EMILIN3, C12orf57, ATAD1, DSG3, SULF2, THYN1, NOTUM, ADGRA2, SERPIND1,
ZNF513, KIAA0586, MRPS33, FAM76A, NAPEPLD, APP, FYCO1, CYB5R3, GUCY1B1, DCAF12L2, AZIN1, IAH1, ATG13, MACIR, ZNF223, GPC1, GFRA1, ZSWIM4, SLC28A3, PML, XIRP2, PTN, ATAD2B, TSPY4, ZNF827,
LRRN2, KIF18B, FAM204A, LY6G6C, MTRNR2L3, CD52, OR52E8, RASSF7, OR1L6, ITPA, FAM89B, HCAR2, TMEM70, CPN2, TSKU, OLFM4, CDC37L1, LRRTM2, TTR, COL11A1, MORC4, IBA57, HMX2, S100A7P3, UBXN7,
STC2, SLC25A33, AGRN, REG3A, GNAL, RAPGEF3, CRYBA1, HS2ST1, BEX1, CSH1, OR2M7, SNAP25, NPRL2, ANAPC15, TMEM107, TTC17, UBA7, AGXT, OR4C46, SAMD10, OTOF, UGT1A1, TIFA, METTL26, RNASE6,
SEPTIN9, HOMER2, TMEM178B, LRRN1, AGGF1, F2RL1, KLF12, MYO19, IQCF1, WASF3, FAM161B, RAB1B, CLPTM1L, DNAH3, ALKAL2, FOSL2, KLK5, SCOC, ART3, CDK3, DDX49, CYP1A1, EHMT1, SFTPD, HIP1R,
KRT72, IL16, ANXA1, WDR19, IER3IP1, CLPB, CDKN1C, IBSP, SLX1A, LMF2, CSRNP3, PRR23E, KCNQ3, POTEC, PSKH1, DNAJC7, DLGAP1, CHAD, FAM47E, NTSR1, GLI3, HSFY1, KIF4A, TBCCD1, H2AC8,
KPTN, CCNB2, CCDC148, TMEM237, CPNE2, ANP32D, SYNC, PABPC3, OR2C1, GRM2, FOXB1, PGC, EFNB2, P2RY1, PLIN4, IL1B, H2AP, NREP, NFATC4, SLC9B1, GPATCH4, SPDYA, ENTPD3, COL14A1, SSUH2,
OR1B1, SYTL1, GPR45, SCAMP4, SUGCT, XKR9, FERD3L, BOK, ZNF605, TARS1, SKIC8, MT1X, FAM156A, ZNF121, ZNF74, TNRC6B, ZNF383, OR1K1, CTSK, IDUA, KANK1, CXCR4, BLM, DLG5, SLC39A13,
NLGN4Y, IL6, AFG2A, OR8D1, PFDN1, LITAF, ENG, SNTB2, EPCIP, ATM, STARD9, EGLN1, ARV1, GAS7, CH25H, ECHDC1, ERI3, OR2T6, SPATS2, PRRG3, CYP7A1, ZNF195, DENND4A, OBSL1, ZNF175,
DIPK1B, OR1M1, ACTBL2, PTPRE, ZNF624, DDIAS, SLC26A2, PCOLCE, ITSN2, GPRASP3, HADH, RBMX2, ATRAID, CLTB, TTC23, CPEB1, MBD4, DCDC2, KDELR3, GNA13, PER3, AASDH, GALNT7, RND1, CYB5A,
LRP11, PSIP1, MYOM1, RNPEPL1, AADACL3, LTF, SLC4A8, HTR2C, SMG9, ADAMTS15, POTEE, FKBP2, FOXP4, SYCE3, CPXM2, SCAND3, CDK19, KCNH2, OR13C3, RNF14, CATSPERQ, KCNE1, FBXO10, H3C12, IRX4,
FAM153A, ATP5MK, RGS2, PTPRN, SNX13, SLC1A2, ZDHHC13, SLC9A1, MED14OS, ATP5MC2, C1S, BRDT, UNK, TCEAL1, DEFA5, PCDHB9, BCKDHB, KCNJ4, TRPV4, SMIM5, TMEM98, CPB2, CCDC81, RDH16, SPANXN4,
HERC6, PRM3, RIPK3, FHDC1, SCP2, SAMD4A, ADGRF3, PIM2, PTPN5, SCN8A, KRTAP4-8, KLHL9, SGMS1, EIF4E1B, SOX6, MC2R, DOCK8-AS1, NRXN3, KIAA0040, METTL9, KDM7A, LRRC14B, TSPAN16, SOX8, HCK,
PHLDA1, LRIG3, VIT, ACOT4, LGALS9, UPF3B, TMEM43, ZPLD1, EMX2, INHBB, H2BW2, MTUS2, CD302, SPO11, RIOX2, GPR108, PSTPIP1, TAS1R3, TTC23L, CSRNP1, CBR4, EXTL1, IGFBP2, CTRB2, PPM1J,
CCBE1, CCDC66, FBXL9P, ATP1A1, ELMO1, MARK1, SMYD1, PRSS41, CFAP107, CD2BP2, FAT4, LPA, PCDHGB4, ATXN3L, INPP5J, OR4K5, PTK2, CXXC1, CLDND1, KCTD3, CDH5, PREX2, TBATA, NEDD4L, CLCN7,
IL12A, CD164L2, LIX1L, FOXD4L5, OTOL1, RGS8, NDUFA11, MAST1, RPE65, CRY1, HCN4, KIF15, YPEL4, KCNK13, EXD1, BTBD9, UBASH3A, WNT6, SLC4A7, ERGIC3, FAM174B, CPLANE1, SH3RF1, SUMF2, EFHD2,
CCDC17, HMG20A, MRLN, RWDD2A, WFDC2, ALPK3, METRN, NHEJ1, SPX, ZNF878, DDX19A, GATA5, ELMO2, PSTK, TOMM6, ZNF784, MAS1L, NOX5, SLC49A4, SGCB, PLA2G4A, SPIRE1, INO80C, TMEM232, OR3A3,
UTS2B, COA8, SEPTIN10, PNMA1, FCMR, CERT1, KATNBL1, DNAH1, PCGF5, NME4, ERLIN2, ACOT11, SPANXN2, FAM110B, GNPTG, LINC02910, MEIS1, SPAST, XRRA1, CAPZA3, EEF1D, SDC1, CCKBR, POLE4, CLDN14,
ACER2, OR10J5, STAT4, FMNL3, XKRYP7, OR51B2, TSC22D2, ODAD2, TPP2, PIGX, TRABD, TMEM74, OVOL1, FGF5, CFAP126, ABHD17B, ZNF557, TRIM51, CTSC, PRKD3, BHMT2, TMCO1, TAL2, NFE2, NXPH1,
ROS1, PAGE4, SLC29A4, MUC6, INPP4B, CNPPD1, GIGYF1, CDY1, PPIP5K1, SLC39A9, TMEM177, CYP2C18, TSPAN4, ZNF639, RAPGEF1, USP10, MEGF6, PCDHB14, HMOX2, BTK, LPL, AGR3, RDH11, MIDEAS, VAMP3,
MROH1, NDEL1, KCNS1, FBXO40, PACSIN1, CFC1, EHHADH, NCF4, ACAD10, ARRB2, ARHGAP18, SLC5A11, MAGT1, OSTM1, OGG1, TMED6, CYSLTR2, LGSN, RCN2, PPP4R1, CIT, RBFOX3, SEMA4F, EXO5, MRPL24,
PLXNB1, CRB2, TOR3A, TDRD6, AP4B1, OR8A1, RBBP9, SRCAP, PMFBP1, CX3CR1, GNAI2, KCNJ13, ARSA, EIF2AK3, DNAH11, HMGB3, LMCD1, MS4A6E, TSPEAR, KIF5B, CGB3, PRSS37, ABI2, ZFP42, AGTPBP1,
GCNT4, GRM3, IFNA14, CEP78, TBC1D23, KRABD1, PRMT9, HAVCR2, TMEM95, RMDN2, UCHL1, OR4C15, OR1D5, SCN3B, DTWD2, TSGA13, PLEKHH1, FAM161A, TRPM4, GSTCD, KRT77, CFAP99, TOX, FBXO44, LUZP2,
CATSPER2, MAML2, ZSWIM2, ZIM2, GFPT2, FES, CCDC34, JMY, OR1I1, ARL16, INSIG2, SERP2, UBE2W, CPLX4, CXorf51A, DARS1, RAB34, DNASE1L2, DZIP1L, MCM6, KIF2B, ENOSF1, H2BC8, ERN2, PIP4P1,
RNF217, NDUFB6, NOTCH3, DRGX, CALU, TBXA2R, SLC25A52, EAF2, TMEM9, RASGRF2, PPM1E, ZNF559, ARL9, DIRC1, INHBA, CIAPIN1, IQCF3, OR8K5, PTH, GSTT2B, SLC26A7, SIRT3, SRSF6, SON, RBAK-RBAKDN,
SIPA1, SIRPA, CCL27, MBD1, ADRA1B, IMPA2, DEFB127, PRB4, ANKRD30B, TEX261, COX10, TBC1D22B, DNMT3L, LATS1, TMEM263, NXPE2, C3orf62, TMEM256, ACD, FRK, CLEC11A, PLSCR4, LAYN, NEFH, FREM3,
FAM229A, SLC38A11, TOGARAM2, C2CD4A, RPS10-NUDT3, MARF1, DEPDC4, FREY1, SMCO4, KLRC3, PSMB9, SRSF4, HAGH, RAP1B, PIGV, VSIG1, PLCXD1, ITIH4, KBTBD8, CXCL14, SLC35G2, FAM171A1, ZNF257, HELLS, DCTPP1,
ACIN1, FAM76B, NPEPPS, ANKRD66, SEMG1, VPS13B, TEF, DEK, C12orf75, WHR1, CREBRF, SLC32A1, GCNT3, TAX1BP1, CYTH4, ZNF703, FANCA, SMIM24, TRAPPC14, FGD6, GIMAP8, RHOXF2, NTAN1, CCDC71, FUOM,
FHIP1B, FUT3, TLK1, RND3, TNFRSF4, PRKAG2, BBX, GABRG1, VIPR1, LDLRAD4, ZNF367, CCL3, ARFGEF3, MAFF, DRC3, EIF4E3, IFRD1, POLD3, PLEKHG3, MCM9, SLC39A12, SSR4, TMEM60, YLPM1, TNXB,
KIF13B, RNF146, CACHD1, TK1, OR5L2, NDUFB10, DTX2, CTNS, ETV5, PPBP, SESN3, EPC2, TSPO, SOWAHB, CD44, NRP2, TMX2, TSGA10IP, OR5C1, DMXL2, TAFA2, IRS4, PRSS46P, GON7, POU4F1,
GBF1, ZDHHC17, HOXB8, LUZP1, LILRA6, RTTN, IL7, GADD45B, CMKLR1, GAD2, SAMD8, CDX4, TCEANC2, EGFR, ZBTB16, SCAF4, CFAP46, KY, ZNF638, GTF2IRD1, ATG7, FKBP7, ZMIZ2, ODF2L, RNF139,
CLEC1B, SLC67A1-AS, GPR65, CRTC3, PLEKHM1, VAMP8, AMIGO3, BAG5, OR9A4, SCRIB, UGT8, NHERF1, TPRA1, ITGA3, DEFA1, PCDHGB2, ACTL7B, EPS15, XKRX, ZNF331, MYL11, OR1E2, CLDN7, MUC5AC, MOV10,
ESRP1, FAM180A, C11orf96, TRIM61, CHCHD2, RPUSD2, CT45A9, GHRHR, CHRNA4, EPO, PVRIG, AASS, CD320, EGR1, STRADB, ATP10B, JAML, TMEM212, CCL3L3, INMT, UAP1L1, HNRNPR, NDUFAF1, TCTN3, ARL4C,
TACC2, MFRP, UNC13A, DIPK1C, MAP3K5, ANO1, ARL1, NDUFS1, RAB1A, PRDM5, OR4A5, RSPH14, WFDC9, STPG3, MRTO4, VSX1, AEBP1, NEUROD6, JADE2, OR11H2, HPD, IFITM10, RNF141, TRHR, OTOGL,
KRTAP1-5, ANKRD34C, PCP4L1, CSMD3, UEVLD, SNX11, PAFAH2, KIF25, RYK, STATH, SNAP47, FAM156B, OXR1, KCNN1, DNAJC21, ICE2, SLC6A2, CELSR2, TEX19, RASGRP3, GPR148, REG4, PACSIN2, AP4S1, OR51F1,
SEC24C, FZD7, SDF4, UBR2, ICOS, ARHGAP17, CNBP, MS4A2, TMEM174, FBXO31, PSKH2, COL25A1, RANBP6, NAA40, NKX2-3, MAPK14, OVOL2, FADS2, ATP13A4, NCAPH2, STX16, EPPIN-WFDC6, HOXC11, MAS1, YEATS4,
OR10A6, CDK5R2, INTS6, CELF5, COPRS, ZNF319, OCRL, CHN1, GBX2, ULK4, OR5L1, H2AZ2, ATP1A4, SH3BP5, FUCA2, DPP3, MZT2A, KRTAP20-1, SCEL, WIF1, AQP6, NPIPA7, ANKMY2, IFITM2, MFSD6,
SMAD1, KRTAP12-3, ACAD8, TSPAN12, SH3YL1, KCNQ4, MOSPD1, MICAL2, CLPX, CRYBB3, MMD, PMM2, DERA, SEL1L3, REXO5, BRD1, TRIM4, STK32C, PBDC1, MEF2C, IFNGR2, TVP23C, RPH3AL-AS1, LCE1C, FADS1,
RRP12, CITED4, DNAJC3, PARVG, ZHX3, DNAJB1, CNTNAP2, CLSTN2, SPRYD3, SGO2, KCNIP2, GFUS, FGF16, STEEP1, ZSCAN23, PXDC1, HPDL, FADS3, EPAS1, CAPN6, MTNR1A, ORC5, HTR1D, FNDC1, ZNF729,
RLIG1, SMCP, OR13F1, TRIM64, EIF4A2, ARHGEF39, EVA1A, SERPINA5, IFNA21, BTBD16, RAD9B, HAT1, FAM162B, FOXE3, EPOR, ACSF2, CREB3L2, JPT2, PAX9, KLHDC10, ZBED10P, CIMIP7, VPS33A, SLC19A3, PABIR3,
SLC5A9, CD300LD-AS1, TREML2, GFM2, COL23A1, STAB2, EBPL, DUSP14, SP140, GMNN, PPIL6, HOXC13, MCHR1, LOC403312, STEAP1B, ZAN, VCY, OR52B6, CGGBP1, GPALPP1, ZC3H7B, OR5K4, IRAK3, LYSET, ZCCHC17,
PRAMEF8, LAMP1, UBR3, TWF1, KLHL29, TMEM203, RAB27A, KLF16, HMGN4, ATG2B, CABP2, CORO1A, SKOR1, ZC3HAV1, TACO1, XCL2, SEPTIN11, PSPN, OPCML, ZNF654, KCTD1, RBM6, SLC5A3, TNP1, PARVB,
GPLD1, RALBP1, SLC35F5, CPT1B, SNURF, REV1, PCGF1, CT45A1, LMO4, MRPS11, ZNF597, AZGP1, FAM151A, NDUFB11, RNF103-CHMP3, FLYWCH1, SENP3, PRDM11, RHBDF1, PLA2G2D, TTLL11, CHST6, DNAJB5, MAP7, PCYT1B,
C1GALT1, THPO, FKBP4, TEKT1, SLC16A7, C1QTNF12, COBLL1, LGMN, CIB2, RDH8, DUOX1, TAC3, TMPPE, VPS13C, RBIS, SPIC, CSNK1D, ZNF664-FAM101A, AQP10, PKNOX2, OSBPL10, PANK4, FAM157B, NDUFV1, HMGB2,
PFN2, JAKMIP3, VAC14, OR10H5, UBE2J1, C19orf81, RASSF10, NDUFAF6, AIG1, JPH1, IFI44L, EFCAB14, EXT1, THTPA, CNKSR1, OTUB1, MSMO1, MYBL2, GPR34, DUSP21, PNPLA8, TYMS, PET100, CLCNKB, SPPL2C,
SH3D19, SIRT4, SS18, HOXA11, TPM4, XAGE2, TTPAL, AP1AR, MAB21L1, IQCB1, RASL11A, ZRANB1, ZNF326, ZNF592, MTF2, XRN1, TRAFD1, DMP1, UBE4B, NEDD4, FAM229B, GBP7, VPS37B, ADCY8, PHF6,
ARHGEF6, NDUFA2, DNAJA1, BAG2, SNRPB2, GCLC, CLEC12A, THBS4, PIP4K2C, MIS12, TGIF2-RAB5IF, SMCHD1, ITPR2, PNRC2, NIM1K, ZNF341, TMPRSS15, CFAP97D1, METTL23, COL3A1, TYRO3, PDXDC1, PGAM2, RSBN1, CD74,
TMEM44, UBR7, LBH, DMRTC1, RAPGEF5, SH2D6, WDSUB1, C17orf78, SEC62, DNAI7, WNK4, AFF1, G3BP1, HOXA7, HAAO, CDC20B, MTHFR, LEMD3, CDH4, SPAG7, DCUN1D1, HAPSTR2, PRKDC, BIVM-ERCC5, ZNF273,
RBM38, SLC6A6, LAMA5, MUSTN1, KDM6A, CCDC47, ARIH2, KMT5C, ORMDL2, EBF4, HTT, CLK4, HEBP2, COQ8A, SLC12A9, SRSF5, COQ7, WFDC11, UBE2H, HNRNPH2, SBNO2, PHLPP1, CPA5, EIF2AK4, SPEN,
SLC12A8, CCDC85C, TBC1D10B, TAB1, CYP11B2, GRIK1, UBE2R2, UBE2F, SHROOM1, WSCD2, SETD1B, PRR15, API5, SLC45A4, TRAPPC2L, MTHFD1L, SENP8, CANX, FOXO4, L3MBTL3, KLHL14, ANGPTL4, MIER3, NDUFA13, ATP11B,
APOA1, CRKL, STX1A, CTHRC1, LIPT1, NOL3, PTGES3, UBN2, CSF1R, PKHD1L1, IDE, VPS4B, SLC35A1, SLC43A2, HPRT1, ABCD4, DCP2, FIG4, PIK3AP1, UBE2E1, DDX19B, SFMBT1, AHR, PYCR2, ASB8
